Gwas-Identified Gp2 Coding Variant GSE147368 1
Mus musculus, Enrichr library RNAseq Automatic GEO Signatures Mouse

Study: GSE147368
Set type: genes differentially expressed between conditions of a GEO RNA-seq study

Up-regulated or higher (250):
Lonp1, Lrp1, Kdm5c, Bltp1, Pfn2, P4ha1, Mark3, Wars1, Ctdsp1, Clk3, Wsb1, Cebpb, Pias1, Xpot, Rps19, Sos1, Atf4, Parp6, Arl8a, Triqk, Ppm1a, Gm4859, Luc7l3, Ptp4a1, Eif1,
Sos2, Hoxb9, Agr2, Ddit4, Pcf11, Lrp4, H1f10, Rpl13a, Irf2bpl, Gm37116, Gata6, Anxa13, Lgals3, Rbm25, Dmxl2, Gm17511, Hc, Pnrc1, Rps23-ps1, Ip6k2, Xbp1, Cdh17, Plxnc1, Abcc3, Btg2,
Zfp36, Rps4x, Slc38a2, Ago4, Nckipsd, Rpl34-ps1, Dmtf1, Spata20, Ogt, Gm9083, Chd2, Rbck1, Egln1, Tma7-ps, Fos, Rbm5, Zhx1, Kmt5b, Gm13217, Slc25a36, Klf7, Selenbp2, Prkcd, Usp9x, Ccnl1,
Lamb2, Gm10154, H1f0, Zfand3, Vegfa, Sgk2, Pdcd4, Kdm6b, Sfmbt1, Ifrd1, Shh, Fbxw4, Riok3, GM20721, Ihh, Ubl3, Esrp1, Arglu1, Cables1, Dmbt1, Iqgap2, Arf6, Myo15b, Atp8b1, Prkaa1,
Src, Ppp2r5e, Kdm7a, Tpt1, Eef1g, Pbrm1, Selenbp1, Ralgapa1, Celsr3, Srsf5, Npepl1, Txnip, Pnn, Abcc5, Heph, Rybp, Cystm1, Rbbp8, D6Ertd527e, Cbx4, Rpl36a-ps2, Capn5, Oga, Sesn2, Rbm6,
Ptprg, Asns, Sec23a, Pcbp4, Stard10, Prdm16, Btg1, Dcaf5, Fras1, Eif1b, Gm15223, Gm8730, Atxn7, Gm8823, Ccnl2, Rmc1, Fry, Lratd1, Deptor, Tma7, Hkdc1, Rock1, Mapk6, Slc22a23, Ppp4r3a,
Arhgap5, Clic4, Sdcbp2, Foxp1, Sel1l, Rpl34-ps2, Cdc50b, Klf6, Zfp654, Rpl28, Sir2l1, Gm29228, Ech1, Kalrn, Gm27018, Ddit3, Gm12112, Gm9294, Grb10, Dmxl1, Med13l, Ptpn2, Cdc42bpb, Myef2, Creb3l1,
RP23-120M17.1, Rpl10l, Impact, Strn3, Cggbp1, Kif5b, Zbtb7b, Tcea1, Dpp4, Setd2, Sars1, Ext1, Rnf145, Vapa, Rasgrf2, Mgat2, Numb, Gtpbp2, Srsf3, Spire1, Cpeb2, Arf4, Rbm39, Ypel5, Tcea1-ps1,
Adamts6, Gm5320, Egr1, Slc35a3, Pnrc2, Ppp4r2, Papola, Kdm6a, Afg3l2, Rpl10-ps6, Gfpt1, Add3, Slc39a5, Kmt2c, Tasor, Hectd1, Cebpg, Antxr2, Ltbp4, Gm6900, Ptgr1, Gbe1, Entpd5, Zmym2, Chac1,
Mia2, Dyrk1b, Rhoa, Rps6ka5, Cpeb4, Klhdc2, Rpl15-ps2, Tspan12, Arhgef10l, Gm14686, Bmal1, Ndufs4, Gm4366, Bhlhe41, Gm5963, Oat, Myo1a, Ppp3cb, Gm9372, Arrdc4, Rps9, Cars1, Pnisr, Myo7b, Lmo4

Down-regulated or lower (250):
Abcc1, Acly, Actb, Actg-ps1, Actg1, Adam15, Adcy3, Adissp, Adk, Anxa1, Aoc1, Ap2a1, Ap2b1, Aplp2, Aqp5, Atp13a2, Atp6v0c, Baiap2, Bmp4, Bmp7, Brix1, Bzw2, Ca8, Cacng4, Cacybp,
Cad, Calb2, Capns1, Caprin1, Cbfb, Ccnd1, Cct2, Cct3, Cd82, Cdc45, Cdk2, Cemip, Cfl1, Chd4, Cldn2, Cln6, Cluh, Cnn2, Cnnm1, Colgalt1, Cpne2, Cse1l, Ctps1, Ctsa, Ctxn1,
Dcaf13, Ddb1, Ddost, Dhx9, Dock9, Dtl, Dus2, Eef1a2, Eif3c, Eif5a, Fanci, Fen1, Fermt1, Fhod1, Fkbp4, Flna, Fus, G6pdx, Gcsh, Gdpd5, Gins4, Git1, Glb1l2, Glul, Gm11224,
Gm11875, Gm12251, Gm13437, Gm14046, Gm14892, Gm15725, Gm15937, Gm17383, Gm21399, Gm37348, Gm5391, Gm5511, Gm6682, Gm7816, Gm8399, Gm9103, Gm9436, Gm9577, Gm9755, Gm9826, Got2, Got2-ps1, Gpc1, Gpx2-ps1, Grhl3,
Gulp1, Hat1, Hdac9, Hells, Hmga1, Hnrnpa2b1, Hnrnpab, Hsp90aa1, Hsp90ab1, Hspa1b, Hspa8, Hspe1-ps4, Hsph1, Idh2, Igfbp4, Ipo5, Ipo9, Jph1, Kars1, Kctd5, Kdm1a, Khsrp, Krt23, Lgr6, Lig1,
Lmnb1, Lrp8, Lrrc59, Map4k4, Mbnl1, Mcm2, Mcm3, Mcm4, Mcm5, Mcm6, Mcm7, Med12, Mlec, Msh2, Mthfd1, Mtss2, Mybbp1a, Mybl2, Myo1b, Nasp, Nomo1, Nop56, Nox1, Npm1, Nrcam,
Nrp2, Nucleolin, Nudcd1, Nup160, Nup188, Nup205, Nup210, Nup93, Orc6, Pa2g4, Pafah1b3, Paqr4, Parp1, Pcdhgc3, Pcna-ps2, Pdp1, Pea15a, Peg10, Pgp, Phf14, Phlda1, Piezo1, Plekhb1, Plk2, Plxnd1,
Pold1, Pole, Ppif, Ppl, Ppm1g, Prim1, Prkdc, Prmt5, Prr13, Prss23, Try4, Psmb6, Psmc3, Psmd11, Ptdss1, Ranbp1, Rcc1, Rfc4, RP23-419K14.11, Rpa1, Rrm1, Runx2, Ruvbl1, S100a4, Scamp2,
Septin8, Sf3a3, Sf3b3, Sigmar1, Slc12a2, Slc26a9, Snrnp25, Snrpd3, Snrpn, Sox4, Spns2, Sptbn2, Srm, Srsf3-ps, St14, Sulf2, Supt16, Tacstd2, Taldo1, Tesc, Tfdp1, Tgfbi, Timeless, Timp2, Tns4,
Tomm40, Tox3, Tpm3-rs7, Trap1, Trim28, Tuba1b, Tuba1c, Tuba4a, Tubb4b-ps1, Tubb5, Tufm, Txndc5, Ubap2l, Ubash3b, Uqcrc2, Utp4, Vac14, Vars1, Vps35, Blm, Rad51, Xrcc5, Ywhah, Zfp367, Zwilch
